# Clofibrate-130 mg/kg in Corn Oil-Rat-Liver-0.25d

Organism: Rattus norvegicus
Source: Enrichr library DrugMatrix
Set type: genes differentially expressed in rat or human cells and tissues after a compound
Resource: https://ntp.niehs.nih.gov/drugmatrix/

Up-regulated or higher (261):
Abcb11, Abcd3, Acaa1b, Acaa2, Acadl, Acadm, Acat1, Acox1, Acsl1, Acsl4, Adhfe1, Adi1, Adra2b, Adss2, Adtrp, Aig1, Alas1, Aldh3a2, Alpk3, Anapc2, Arhgef7, Asic3, Asxl1, Tat, Atp5mc3,
Atp5pb, Atp5po, B3gnt7, Baat, Banf1, Bbs2, Bckdhb, C8b, Ca5a, Capn15, Capn9, Ccng1, Cd14, Cd302, Cdkn1a, Cept1, CES5, Cfap126, Chchd3, Chkb, Cib2, Cisd1, Cisd3, Clpx, Cmbl,
Coq3, Cox5a, Cox7b, Cpt1a, Cpt2, Crat, Crot, Cyp2a2, Cyp2e1, Cyp3a18, Cyp3a23-3a1, Dapk1, Ddx24, Decr1, Dhrs7, Dmac1, Dram2, Dusp2, Echdc2, Eci3, Ehhadh, Eif2s1, Eif2s2, Enc1, Ephx2,
Faap24, Fabp1, Fabp7, Fahd2a, Fasn, Fbxw5, Fh, Foxa3, Ftcd, Fth1, G0s2, G6pc1, Gadd45a, Gchfr, Gckr, Ghdc, Gk, Gldc, Glod5, Gnmt, Gpat4, Grpel1, Gsta2, Gsta3, Gstt3,
Gtf2b, Hacl1, Hadh, Hadhb, Hectd1, Hmga2, Hmgn1, Hp, Hsd17b10, Hsd17b6, Hspb3, Hspe1, Ibsp, Ifrd1, Immt, Inhbe, Insig2, Isca2, Itih3, Katnbl1, Kcna2, Klf15, Kynu, Lage3, Ldha,
Ldhal1, Leng9, Ltap1, Macrod1, Map2k5, Mcee, Mcrip2, Mdfic, Me1, Mfsd2a, Mgat3, Mgst1, Mlycd, Mmp2, Mobp, Mpnd, Mrnip, Mrpl15, Mrpl17, Mrps30, Mrps5, Mrps7, Msrb1, Mterf4, Nap1l4,
Ndufa3, Ndufb5, Ndufb7, Ndufb8, Nedd4, Nedd4l, Nit2, Nnt, Nptxr, Nradd, Nudt7, Optn, Pah, Papss1, Pdcd6ip, Pdk4, Peli1, Perp, Pex11a, Pex19, Pfkfb1, Pgap6, Pgrmc2, Pip5k1c, Pld2,
Plekhb1, Pnpla2, Pnrc1, Ppa1, Ppcs, Prodh1, Psma4, Psma5, Psma6, Psmb7, Psmc1, Psmc2, Ptpa, Ptpn7, Pttg1ip, Pxmp2, Pxmp4, Rai14, Ran, Rbbp7, Rbm25l1, Rbm8a, Reep6, RGD1561181, RGD1564906,
RGD1565889, Rnps1, Rpl10a, Rpl32, Rpl6, Rps17, Rps19, Rps20, Rps3a, Rps6, Rrp7a, Rxrg, Samm50, Scn4a, Sdhb, Sdhd, Selenop, Sephs2, Serpina3c, Serping1, Serpini2, Shmt2, Slc16a1, Slc22a7, Slc25a20,
Slc25a25, Slc25a30, Slc34a2, Slc4a4, Slc7a12, Slco2b1, Sorbs1, Sorbs2, Spon2, St3gal6, Sult1a1, Sult1e1, Sumo3, Tacr1, Tfam, Tgm2, Tgoln2, Timm10, Tln2, Tmem14c, Tmem256, Tnf, Tor3a, Tprg1l, Trnt1,
Txn1, Txnip, Upb1, Uqcrc2, Uqcrh, Urah, Vnn1, Vps33b, Vps51, Vwf, Zfp36l1

Down-regulated or lower (339):
A2m, Abcc2, Abhd2, Acadvl, Acta2, Adh1c, Agt, Ak3, Akr1a1, Akr1c14, Akr1d1, Akr7a3, Alad, Alas2, Alb, Alcam, Amacr, Amfr, Ang, Ankrd46, Aox1, Apcs, Apoa1, Apoa2, Apoa5,
Apoc1, Apoe, Apoo, Arf4, Arf5, Asgr1, Asgr2, Atp5f1c, Atp5f1d, Atp5mc1, Atp5mc2, Atp6v0b, Avpr1a, Azgp1, Bkgd, Bnip3l, Bri3, Bsg, C1qb, C1s, C2, C3, C4bpa, C4bpb, C9,
Calm3, Canx, Carhsp1, Cavin3, Ccdc47, Cd63, Cdc42, Cdh1, Cebpa, Cela1, Ces1c, Cfi, Cfl1, Chmp5, Cib1, Cideb, Cldn3, Clp1, Clta, Clu, Cnn3, Col18a1, Comt, Copb2, Cope,
Copz1, Cp, Cpb2, Cpq, Crym, Csad, Cstb, Ctdsp1, Cth, Ctsc, Cxcl12, Cxxc5, Cycs, Cyp1a2, Cyp2c11, Cyp2c22, Cyp2c6, Cyp2f4, Cyp4f6, Cyp51, Cyp7a1, Cyp8b1, Ddc, Depp1, Dgat2,
Dio1, Dmgdh, Dnajc3, Dnpep, Dpys, Dstn, Dusp7, Ebp, Ebpl, Ece1, Echs1, Eif5, Enpp2, Enpp3, Ephx1, Etfb, F10, F5, Fads1, Farsb, Fbxo9, Fgb, Fkbp1a, Fmo1, Furin,
Fzd5, Gamt, Gbe1, Gc, Gck, Gclm, Gda, Glul, Glyatl2, Gmppa, Gnb1, Gne, Grhpr, Gstm1, Gucy1b2, Gys2, Haao, Hand1, Hao2, Herpud1, Hmgcr, Hmgcs1, Hpn, Hrg, Hsd17b2,
HSD3B, Hspa5, Hspa8, Htra1, Icam1, Idi1, Ip6k1, Isyna1, Itih4, Ivns1abp, Jade1, Pnp, Klkb1, Lamp2, Lamtor2, Lcat, Lgals8, Lman1, LOC120101643, LOC685548, Manf, Masp2, Mgat1, Mgat2, Mgat4b,
Mgmt, Mif, Mpst, Mrpl28, Mrps35, Msmo1, Mtarc2, Mtpn, Mvd, Mvk, Mxd4, Myadm, Ndufa5, Nfe2l2, Nfib, Nherf1, Nipsnap3a, Nit1, Nlgn2, Nlrp6, Nme2, Npc2, Nr1h3, Nrbp2, Nrep,
Nsdhl, Oaf, Orm1, Osgin1, P4hb, Pabir1, Pccb, Pdia3, Pdia4, Pdia5, Pecr, Pemt, Pgk1, Pgrmc1, Pigr, Plbd2, Plg, Plin3, Plpp3, Pmvk, Polr2i, Pon1, Popdc2, Ppp1r3c, Ppp2r1b,
Prdx4, Prelid1, Prkd3, Proc, Prodh2, Prph, Psma1, Psma2, Psmd2, Psme1, Ptgr1, Pts, Pyroxd2, Rab29, Rbp1, Rdh7, Retsat, Rexo2, RGD1565157, Rida, Rnase4, Rnasek, Rnf128, Rpl12, Rpl18,
Rpl23, Rpl39, Rps11, S100a16, Sc5d, Scp2, Sdc2, Sdcbp, Sec63, Selenbp1, Selenof, Serp1, Serpina10, Serpina11, Serpina3m, Serpina3n, Serpind1, Sert1, Sigmar1, Skap2, Slc10a1, Slc19a2, Slc22a18, Slc25a10, Slc27a2,
Slc2a2, Slc37a4, Slc38a3, Slc40a1, Slc6a13, Smco4, Smim14, Snw1, Snx3, Sod1, Sparc, Spcs3, Spp2, Srd5a1, Srsf5, Ssna1, Ssr2, Stac3, Stag1, Stat2, Stat3, Stbd1, Stmn1, Sult2a1, Taldo1,
Tars1, Tbca, Thada, Timm21, Tmbim6, Tmed10, Tmed2, Tmed9, Tmem176a, Tmem205, Tmem248, Tmem50a, Tmub1, Tns1, Tob2, Tpt1, Tram1, Trim28, Tsc22d1, Tsku, Tspan12, Tspan31, Tst, Ubl3, Ugdh,
Ugp2, UGT1A6, Ugt2b15, Urod, Usf2, Usp3, Vegfa, Vkorc1, Vmp1, Vtn, Wbp1l, Wbp2, Ybx3, Zfx
